Set: Vismodegib_HS-578T
Species: Homo sapiens
Database: Harmonizome dataset Tahoe Therapeutics Tahoe 100M Perturbation Atlas
Description: Vismodegib perturbation in HS-578T cell line (Tahoe Therapeutics)
Set type: drug perturbation
Association: gene-drug perturbation associations by differential expression of gene following drug perturbation
Measurement: gene expression by RNA-seq

Increased expression (100):
COL6A3, FN1, TRIO, UBR5, AHNAK, FNDC3B, ARRDC3, CADM1, CD44, FBN1, COL1A1, ATP13A3, HIVEP2, COL1A2, KCNMA1, CXCL8, SOD2, SLC39A14, MTSS1, PARP14, HSP90B1, EXT1, NAV2, LTBP1, PJA2,
HIPK2, HSPA5, HIP1, COL7A1, MYO10, EGFR, ESYT2, COL5A1, SPAG9, KMT2E, JARID2, SMAD3, FMNL2, UBC, ALCAM, LDHA, MACF1, MICAL2, ANXA2, DPYSL3, LHFPL2, YWHAZ, SPTBN1, AKT3, DST,
LAMC1, PLEC, OGA, RICTOR, RBFOX2, MAP4, P4HA1, QKI, TNS1, ERO1A, TOP2A, SPOCK1, CTNNA1, H1-0, ZEB1, MYO1B, CENPF, FBXL7, SLC41A2, RAD21, LOXL2, USP3, HILPDA, YEATS2, COL6A2,
UBR4, PICALM, RASA2, CAMTA1, BIRC2, ITGB1, SDC2, SSBP2, COL4A2, SLC5A3, UGCG, TENT5A, TBL1XR1, SRSF4, CSGALNACT1, PRELID2, PPFIBP1, CHD1, UBE2E2, NAV1, CEP192, COL4A1, ZEB2, LPP, DOCK5

Decreased expression (100):
- IGFBP3 (insulin like growth factor binding protein 3)
- SERPINE1 (serpin family E member 1)
- NDRG1 (N-myc downstream regulated 1)
- VIM (vimentin)
- EGR1 (early growth response 1)
- VEGFA (vascular endothelial growth factor A)
- TMSB10 (thymosin beta 10)
- GBE1 (1,4-alpha-glucan branching enzyme 1)
- F3 (coagulation factor III, tissue factor)
- RRBP1 (ribosome binding protein 1)
- STC1 (stanniocalcin 1)
- LIMS1 (LIM zinc finger domain containing 1)
- TPM4 (tropomyosin 4)
- CDH13 (cadherin 13)
- ACTG1 (actin gamma 1)
- TFPI (tissue factor pathway inhibitor)
- EIF1 (eukaryotic translation initiation factor 1)
- ZBTB20 (zinc finger and BTB domain containing 20)
- IL6 (interleukin 6)
- PALLD (palladin, cytoskeletal associated protein)
- LOX (lysyl oxidase)
- TIMP3 (TIMP metallopeptidase inhibitor 3)
- RPS8 (ribosomal protein S8)
- MT1X (metallothionein 1X)
- HSP90AB1 (heat shock protein 90 alpha family class B member 1)
- CALM1 (calmodulin 1)
- PDLIM5 (PDZ and LIM domain 5)
- KPNB1 (karyopherin subunit beta 1)
- LIMA1 (LIM domain and actin binding 1)
- POTEF (POTE ankyrin domain family member F)
- PHLDA1 (pleckstrin homology like domain family A member 1)
- TPM1 (tropomyosin 1)
- HMGCS1 (3-hydroxy-3-methylglutaryl-CoA synthase 1)
- TIMP1 (TIMP metallopeptidase inhibitor 1)
- GARS1 (glycyl-tRNA synthetase 1)
- RPL26 (ribosomal protein L26)
- RBMS3 (RNA binding motif single stranded interacting protein 3)
- ADAMTS6 (ADAM metallopeptidase with thrombospondin type 1 motif 6)
- ANKRD12 (ankyrin repeat domain 12)
- SPARC (secreted protein acidic and cysteine rich)
- SLC25A51 (solute carrier family 25 member 51)
- NKAIN3 (sodium/potassium transporting ATPase interacting 3)
- INSIG1 (insulin induced gene 1)
- HM13 (histocompatibility minor 13)
- IER3 (immediate early response 3)
- GGNBP2 (gametogenetin binding protein 2)
- HLA-B (major histocompatibility complex, class I, B)
- GFPT1 (glutamine--fructose-6-phosphate transaminase 1)
- MAML2 (mastermind like transcriptional coactivator 2)
- MTHFD1L (methylenetetrahydrofolate dehydrogenase (NADP+ dependent) 1 like)
- HYCC1 (hyccin PI4KA lipid kinase complex subunit 1)
- RPS12 (ribosomal protein S12)
- FTL (ferritin light chain)
- PLAU (plasminogen activator, urokinase)
- BRAF (B-Raf proto-oncogene, serine/threonine kinase)
- RSU1 (Ras suppressor protein 1)
- RPS3 (ribosomal protein S3)
- CRISPLD2 (cysteine rich secretory protein LCCL domain containing 2)
- SRGAP1 (SLIT-ROBO Rho GTPase activating protein 1)
- MARCKS (myristoylated alanine rich protein kinase C substrate)
- GAPDH (glyceraldehyde-3-phosphate dehydrogenase)
- TGFBI (transforming growth factor beta induced)
- RPL8 (ribosomal protein L8)
- CFDP1 (chromatin remodeling protein CFDP1)
- YBX1 (Y-box binding protein 1)
- SERPINE2 (serpin family E member 2)
- PTMA (prothymosin alpha)
- ITGB3 (integrin subunit beta 3)
- TMEM158 (transmembrane protein 158)
- RPL18 (ribosomal protein L18)
- LAMA5 (laminin subunit alpha 5)
- PSD3 (pleckstrin and Sec7 domain containing 3)
- NABP1 (nucleic acid binding protein 1)
- SCD (stearoyl-CoA desaturase)
- COG5 (component of oligomeric golgi complex 5)
- PITPNB (phosphatidylinositol transfer protein beta)
- RPS6 (ribosomal protein S6)
- SEC24A (SEC24 homolog A, COPII component)
- MYADM (myeloid associated differentiation marker)
- IER2 (immediate early response 2)
- TUBB6 (tubulin beta 6 class V)
- TBC1D23 (TBC1 domain family member 23)
- HEATR5A (HEAT repeat containing 5A)
- RAB7A (RAB7A, member RAS oncogene family)
- TFG (trafficking from ER to golgi regulator)
- MT2A (metallothionein 2A)
- DUSP6 (dual specificity phosphatase 6)
- MBNL1 (muscleblind like splicing regulator 1)
- RPL19 (ribosomal protein L19)
- PGM3 (phosphoglucomutase 3)
- RHOA (ras homolog family member A)
- GJA1 (gap junction protein alpha 1)
- RPL5 (ribosomal protein L5)
- SLC7A11 (solute carrier family 7 member 11)
- KDELR1 (KDEL endoplasmic reticulum protein retention receptor 1)
- NEK10 (NIMA related kinase 10)
- SEC22A (SEC22 homolog A, vesicle trafficking protein)
- PIK3C2A (phosphatidylinositol-4-phosphate 3-kinase catalytic subunit type 2 alpha)
- YWHAE (tyrosine 3-monooxygenase/tryptophan 5-monooxygenase activation protein epsilon)
- UBE4B (ubiquitination factor E4B)
